Organism: Homo sapiens
Source: Harmonizome dataset GEO Signatures of Differentially Expressed Genes for Gene Perturbations
Set type: gene perturbation
Association: gene-gene associations by differential expression of gene A following perturbation of gene B
Measurement: gene expression by microarray

Increased expression (154):
AARS1, ABCD1, ACACB, ACADS, ADAMTSL2, ADRB1, AHI1, AMBRA1, ANKMY1, AP3S2, ARL8B, ARMCX3, ASS1, ATF3, ATOH1, B3GNT4, B4GALT7, BAX, BCAR3, BRMS1, BUD31, C1QB, C2CD2L, CALM1, CCDC88C,
CCT6A, CDKL2, CHAC1, CHORDC1, CITED2, CST4, CXCL11, CYB5R1, DLST, DNAJB4, DNAJB9, DYNLRB1, E2F4, EI24, EPX, ERN1, ERP29, FAM120A, FOXH1, FTH1, FTH1P5, FTL, GCLM, GLIPR1, GLUL,
GNG11, GNL3L, GPR12, GPR132, GSDMD, H2AC6, H2BC12L, H2BC5, H3C10, HABP4, HMOX1, HPCA, HSPA1A, HSPB1, HSPH1, IFI6, IFRD1, IFT54, IFT70A, IL17RB, IL7R, IL9R, INHBE, INTS12, IVNS1ABP,
KCNJ9, KIDINS220, KRT6B, LIN28A, LIPE, LOC254896, LY9, LYZ, MAP3K12, MBD3, MEFV, MNDA, MRFAP1L1, MYH10, NACA, NDUFA2, NEAT1, NEK3, NFASC, NQO1, NR5A2, NRF1, NT5DC3, NUP98, OTUD7B,
P3H3, PDLIM1, PFN2, PIP4K2A, PIR, PITPNB, PITPNM3, PRKRIP1, PRMT5, PSAT1, PSKH1, PSTPIP1, PTPRCAP, RAB33B, RAB8B, RBM15B, RGS2, RIN2, RNF6, RPL23A, RPL29, RPL35, RPS10, SCUBE3, SCYL3,
SGSM3, SLC38A2, SLC3A2, SNRPN, SOCS5, SRSF4, SSR3, STT3A, SYNRG, TAGLN3, TAOK2, TCF3, TM6SF1, TMEM140, TRA2B, TRPC4AP, TTC9, TXLNG, TXNDC15, TXNRD1, UBE2D2, UBL5, VAC14, VN1R1, WRNIP1,
WSB1, ZNF33B, ZNF34, ZNF609

Decreased expression (319):
XCL1, SART1, VRK1, GTF2I, PKIG, ADK, PRDX4, PDGFA, UROS, RGP1, F2RL1, RFC3, RAB23, RAD54L, STAT1, MAGIX, GGCT, FAM106A, MAD2L1, EGR2, CCL19, FEN1, PTS, ABCA2, ABCB11,
DPYD, KYAT3, ZG16, ITFG1, BNIP1, MRPL23, NOS3, KRT1, IL4, SNRK, LAP3, KNTC1, TRPV1, MRPS28, NPDC1, TMEM62, MAN1A2, TNF, TAP1, SEH1L, CHEK1, TPM4, ACTR1A, HLA-G, ZYX,
HEATR3, MCM2, ODC1, SETD1B, BCKDHA, MRTO4, NACC2, ADAM12, SLC30A9, IGFBP2, CTSO, ZCCHC14, GBE1, HEBP1, ASPM, MAPKAPK5, NCLN, PRPF19, BICD1, IFI44L, ROCK2, VPS13B, RBMX2, KLF10, RNF138,
CCNE2, PSORS1C1, RNF41, UEVLD, TCF7, ELP3, ARAF, IL2RB, GOLGA8B, FUT8, BUB1B, CEP55, PFAS, BTAF1, FAM168B, TTK, GNLY, TNFRSF1B, OFD1, NUDT1, SENP2, DENND1B, PDE5A, TOP2A, KANK2,
DNAL4, MT1E, PRKX, CD74, TRDV3, ELP1, RGS17, COX7C, HSPA14, ITGB3BP, AURKA, ZWINT, ASF1B, TLN1, SCARF1, RRP15, CNTLN, IL18RAP, DTL, COTL1, GRSF1, CD69, SNX10, BATF, ZIC4,
CHMP5, RIPK2, GOLGA8A, FURIN, ASAP1, ZNF16, CD2AP, MCM7, MAL, MECP2, UTRN, DLGAP5, GDPD5, CCR7, ENTPD6, HLA-DQA1, MX1, DDX4, LTA, UBTF, ADRM1, RIOK2, ETNK1, NCAPG2, ADAP1,
TFRC, THTPA, CHST11, GPATCH2, RBPJ, STK39, BAZ1A, PABPN1, NIPSNAP2, CCR6, PRMT3, MTCH2, LY6E, DOCK2, KBTBD11, WDR13, LY75, ZAP70, HLA-DPA1, HHLA2, TUBGCP3, B4GALT6, HLA-DMB, MCM10, PRMT1,
PIGB, LYRM4, BASP1, FANCI, EFHD2, ZNF23, UBR4, MRTFB, KLK15, IL2RA, PBK, UBASH3A, TUBGCP5, CSPP1, SLC13A4, SPIN1, HSPB2, TDRKH, KIF11, TRMT61A, SLC12A9, PRICKLE3, IL4R, LPGAT1, LAPTM4B,
CMTM6, IL18R1, GMDS, ZNF512B, KIFAP3, UCP2, CDC6, RPS12, ELOA, VPS16, SHCBP1, TIMM22, SMYD3, SUCLG2, PPA2, SPC25, MEOX1, PNMA2, TEX12, EGR1, DPEP3, DDB2, CTSW, NUP214, CXCR3,
SACS, MAP2K5, CMKLR2, ARMCX4, KLF12, SEMA3D, PA2G4, LRBA, STX8, SULT1A1, TMPO, SPAG16, ZBED2, PDIA5, MORC1, TTPAL, NUCB2, KRT3, RNF2, GLMN, IL10, PSMB9, FLT3LG, CCDC86, COQ2,
DDX60, BNIP3L, CCL20, VEZF1, HIC2, RPS13, MREG, CHCHD3, PAXIP1, GZMB, TPK1, GOLGA8H, CCDC91, MCTP2, DDHD2, LIMA1, LOXL1, FABP5, SPO11, HLA-DRA, EBNA1BP2, GFRA1, SLC22A3, IL5, MGMT,
BMPR1B, PTPRC, CD1D, GINS2, WDR76, TLR3, CR1, HNRNPUL1, PUS7, GSDME, FTO, RTN3, PDSS1, TRMT11, SEMA4C, CCL22, LAG3, NPM3, TAPBPL, CIRBP, CD7, MYF6, LGALS3BP, EZH2, PPIB,
KIT, XYLT1, ABT1, GRAMD2B, PSME2, SMS, POLE2, LIG1, CENPB, CCL17, AUTS2, RBM3, TCERG1, GINS1, GBP1, DELEC1, PRMT2, LRP5, RFC5

Set: SYNCRIP_OE_GDS1806_82_human_T-lymphocytes from normal donors were activated with anti-CD3 and IL2
Study: GDS1806
Link: http://www.ncbi.nlm.nih.gov/geo/query/acc.cgi?acc=GDS1806
